Organism: Homo sapiens
Source: Enrichr library L1000 Kinase and GPCR Perturbations
Set type: genes differentially expressed after knockdown, knockout, mutation or overexpression of the named gene
Resource: https://clue.io/

Up-regulated or higher (300):
AAMDC, ABCA2, ABCB11, ACKR5, ACP2, ACSM1, ADAM30, ADGRD2, ADIPOR1, AGAP2, AIM2, ALAD, AMH, ANKRD17, ANKRD40CL, ANKRD55, ANTKMT, AP2B1, APOE, ARMC1, ARMCX4, ARSD, ATAD5, ATP6V1D, ATXN10,
ATXN2, BBS9, BCAN, BSN, C2orf68, CACNA1I, CACNB4, CCDC69, CCIN, CCZ1B, CD180, CDH15, CEACAM4, CEMP1, CEP162, CFAP410, CIB2, CLCN2, CLOCK, CLSTN2, CNPY4, CPSF1, CSN2, CSNK1E, CSRNP2,
CST4, CTIF, DCAF6, DCUN1D2, DELEC1, DERL2, DHRS1, DLGAP1, DLX5, DNAH2, DNAJC6, DNM1, DOCK3, DR1, DRD1, DST, DTNB, DYM, ECE1, EFNB1, EIF4A2, ELAVL3, ELMO1, ELOVL5, ELP6,
ELSPBP1, EMX1, ERF, ESR1, ETV6, EVI5, EXTL1, FABP1, FAM174B, FAM90A1, FBXL2, FCN2, FLJ11710, FMO6P, FSCN2, GAB1, GABRR2, GALNT8, GCKR, GFRA3, GGTLC2, GHR, GJC2, GNAI1, GNAZ,
GOLGA4, GOLGA8A, GOLGA8B, GP1BB, GPATCH4, GPR157, GPR162, GPR173, GPR45, GRHPR, GRK1, GRM4, GRPEL1, H4C2, HCRTR1, HIF3A, HINFP, HIPK2, HLA-A, HLA-C, HOXD1, HSPA12A, HUNK, IBA57, IBTK,
ICAM5, IDUA, IFNA17, IL3RA, IL5RA, INKA2, INPP4A, INPP4B, INSR, IRF4, KAT8, KDM4C, KIAA0040, KLHDC2, KLHL4, KSR1, L1TD1, LAMP2, LEPR, LGI2, LINC01565, LOC100130354, LOC100131510, LOC100131532, LOC100134713,
LOC100507619, LOC339290, LOC79999, LTA, LTB4R2, MAP4K3, MAPK8IP2, MAST3, MATK, MC2R, MCOLN1, MEF2D, MGAT3, MGC12488, MICAL2, MIR622, MIS12, MOGS, MPL, MRC2, MTSS2, MYBPC3, MYL7, MYOG, MYT1L,
N4BP1, NACC2, NCOR1, NECTIN1, NEIL1, NEK1, NEUROD2, NFKBIL1, NGF, NGLY1, NME8, NR2F1, NSA2, NTRK2, OGFOD1, OR2S2, OR2W1, OR3A3, PARP3, PDCD6, PDE4D, PDE6B, PDE8A, PDPK1, PFKFB1,
PIGL, PIM2, PIP5K1A, PIP5K1C, PITX3, PKDREJ, PLD3, POLR2J4, POU6F1, PRKAG2, PTGS2, PYROXD1, QTGAL, RACK1, RALGAPA1, RAN, RBM22, RBM39, RBM4B, RBM5, RBMY2FP, RCE1, RNF122, ROBO3, RPS6KA5,
RTF1, SAMD14, SAMD9, SCAPER, SCN1A, SDK2, SEC61B, SEMA7A, SETD2, SIKE1, SIL1, SIN3B, SLC12A5, SLC1A3, SLC1A6, SLC66A1, SLC6A5, SLC7A4, SLIT1, SMG7-AS1, SNHG20, SNTB2, SPICE1, SRI, SRRM2,
ST7, ST8SIA5, STIM1, STX2, SUPT7L, TAF4B, TAOK2, TBKBP1, TCP11L1, TEX11, TIMM22, TK2, TMED5, TMEM254, TMEM255A, TMPRSS5, TNFSF11, TNFSF15, TNFSF18, TNR, TOE1, TSHZ2, TTC38, TTLL3, TUBGCP4,
TULP1, TXNDC15, UBE4B, UCKL1, UCP1, UGDH, UGGT2, UNC5B, VCPIP1, VDAC1, VPS39, WDR19, WHRN, WNT11, WT1-AS, ZBTB7A, ZFP2, ZFP30, ZMYM6, ZNF205, ZNF493, ZNF500, ZNF771, ZNF783, ZNF814

Down-regulated or lower (300):
LILRA2, RNF24, SPOCK2, NSUN5P2, HNF1B, GLRA1, WNT16, NOC4L, ADSL, VAX2, LMAN1L, PSD4, FKBP8, RUNX2, AKAP4, IFNA8, ZBTB7C, KLK7, SNAPC3, POLR3B, SPRYD7, PPIB, CLN6, CPSF4, BLK,
PDCD2, CCDC70, RNF41, DHX30, BCAS1, RRP8, TRAIP, MRPS7, SLC25A10, ORC5, OCRL, FAAP100, DNAJC11, ARPC5L, UTP18, SFT2D2, TRDMT1, HIC1, DGKE, SCFD1, PTK6, JPT2, RPS3, EPPK1, MALL,
BAG6, SLC25A31, TOLLIP, VPS28, RNF32, PDS5B, ELAVL2, HNRNPA3P1, CPN2, LSM12, URM1, CDK17, PPP2R2D, BAIAP2L2, NSUN5, PRSS1, CADPS, TGFBR1, NSUN7, HNRNPM, CCR4, ZNF613, CASKIN2, SKAP2, MTCH1,
PLAC4, MRPL3, HMGB3P1, VENTXP1, FPR2, KCTD9, PSMB6, ELOVL1, NIF3L1, RHBDD3, DTYMK, POLR1F, PPP6R1, ARR3, GLRX3, TIAL1, HS2ST1, TYMS, THEM6, SIRT7, HMGB1, MKI67, RPL3L, HNRNPH3, SOX15,
SLC25A44, CDC25A, TBC1D22B, CYB561D2, PPARA, PDE12, COPS8, MRM2, RCAN3, ZNF407, HUS1, MRPL9, BIRC5, TXNL4B, GMNN, TOMM40, MTNR1B, CCDC82, NEU2, VIL1, KRT35, EXOSC7, FKBP15, ARFGAP1, SACK1E,
SF3B1, HERC6, CRCT1, DLEC1, CLUH, HPSE2, FCN3, PTTG2, LYRM2, KDM7A, ATAT1, IMPA2, PHTF2, HCRT, FOXRED2, PRRX2, ATAD3A, PTPN6, SLC29A3, TEX12, MED28, TINF2, DTX2P1-UPK3BP1-PMS2P11, COQ3, ZNF8,
POF1B, NT5DC2, HERC4, CA12, MPC2, EIF2B4, DNAJB12, ARSB, RFPL3S, AOC2, WAPL, ERC2-IT1, ANXA2P3, CD1A, FOXL2, GEMIN2, SGSH, EXOC2, SLCO5A1, SACM1L, HSPBP1, MRPL58, NUDT1, ADAM2, DOCK6,
SPHK2, RIF1, MTX2, ANKS1B, VWA1, ENOSF1, IKBKG, CSTF1, CAPN10, MRPS18A, AARSD1, ATF7, UTP25, PREX2, RRP15, TCERG1, SLC13A4, NEFM, SCTR, COMMD9, GPN1, GJB3, POLR2J, IRF3, DRD3,
SNX29P2, CSE1L, SNRNP200, WTAP, NSD3, MFHAS1, NCAPG2, ANAPC13, COX8A, PMF1, KPNA3, CYLC1, ZBP1, GDF15, SMAD6, HIP1R, PPP2R1A, GFOD3P, FOXN1, CISD1, THOC1, IFT56, LY6G6E, PCBD1, CENPO,
RPP14, XPNPEP3, PIDD1, MAP2K5, RNF6, COA7, HGH1, SCNN1G, ZCCHC8, POU2F3, BBS7, CENPA, TRGV5, DBH, IGHV5-78, MTMR8, RBM19, EPCAM, FBXL8, SP2, IL1RN, ARHGEF5, APEH, PES1, SMAGP,
HES2, RPL6, TEF, CCDC81, TIMM50, RPL37, MRPL44, RAD51C, GTF2E2, ACP5, NLE1, CRCP, SFTPA2, NUP98, LMAN2, ZNF706, DHODH, SEMA4G, PSMD2, RIPOR1, KLK8, CORO1B, AQP2, PKP3, DDR1-DT,
HNRNPA1, KCNK15, ZNF813, KPNA4, IGFBP6, UBTF, SNRPB2, TXLNG, SUPT20H, PDE6G, GTF3C2, FURIN, LIMK1, ZNF35, FBXL4, SASH3, PRIM2, SUCLG2, TMPO, PEX16, CLK3, NOP16, OR1F2P, OR10C1, NMRK2

Set: KCNJ11 knockdown 96h HEPG2
